Organism: Homo sapiens
Source: Enrichr library LINCS L1000 Chem Pert
Set type: genes differentially expressed after treatment with a drug or compound
Resource: https://clue.io/

Up-regulated or higher (131):
- ANXA1 (annexin A1)
- S100A9 (S100 calcium binding protein A9)
- SPRR1B (small proline rich protein 1B)
- IL32 (interleukin 32)
- HMOX1 (heme oxygenase 1)
- IDS (iduronate 2-sulfatase)
- HES1 (hes family bHLH transcription factor 1)
- CYP1B1 (cytochrome P450 family 1 subfamily B member 1)
- H2BC5 (H2B clustered histone 5)
- LYZ (lysozyme)
- DDIT4 (DNA damage inducible transcript 4)
- TEX10 (testis expressed 10)
- H2BC7 (H2B clustered histone 7)
- LIMCH1 (LIM and calponin homology domains 1)
- IER3 (immediate early response 3)
- KRT1 (keratin 1)
- S100A8 (S100 calcium binding protein A8)
- AKR1C3 (aldo-keto reductase family 1 member C3)
- RBMS1 (RNA binding motif single stranded interacting protein 1)
- DHRS7 (dehydrogenase/reductase 7)
- PPARG (peroxisome proliferator activated receptor gamma)
- LIPA (lipase A, lysosomal acid type)
- H2AC6 (H2A clustered histone 6)
- GCLC (glutamate-cysteine ligase catalytic subunit)
- NDRG1 (N-myc downstream regulated 1)
- ZFAND5 (zinc finger AN1-type containing 5)
- CYB5A (cytochrome b5 type A)
- SLURP1 (secreted LY6/PLAUR domain containing 1)
- GPX1 (glutathione peroxidase 1)
- CSK (C-terminal Src kinase)
- MKRN1 (makorin ring finger protein 1)
- ATP2B1 (ATPase plasma membrane Ca2+ transporting 1)
- FOSL1 (FOS like 1, AP-1 transcription factor subunit)
- ZNF91 (zinc finger protein 91)
- TSPAN12 (tetraspanin 12)
- GLS (glutaminase)
- IFT57 (intraflagellar transport 57)
- ATP1B1 (ATPase Na+/K+ transporting subunit beta 1)
- ALDH1A3 (aldehyde dehydrogenase 1 family member A3)
- PI3 (peptidase inhibitor 3)
- KRT6A (keratin 6A)
- SLPI (secretory leukocyte peptidase inhibitor)
- NEBL (nebulette)
- SPRR2B (small proline rich protein 2B)
- ZFP36L1 (ZFP36 like 1 zinc finger CCCH-type)
- LY6D (lymphocyte antigen 6 family member D)
- AKR1C1 (aldo-keto reductase family 1 member C1)
- GADD45A (growth arrest and DNA damage inducible alpha)
- IL7R (interleukin 7 receptor)
- AREG (amphiregulin)
- CDKN1A (cyclin dependent kinase inhibitor 1A)
- PGD (phosphogluconate dehydrogenase)
- KRT5 (keratin 5)
- DUSP4 (dual specificity phosphatase 4)
- KRT16 (keratin 16)
- WASF3 (WASP family member 3)
- ANXA3 (annexin A3)
- ARPP19 (cAMP regulated phosphoprotein 19)
- RAP1GAP (RAP1 GTPase activating protein)
- H2BC21 (H2B clustered histone 21)
- AKR1C2 (aldo-keto reductase family 1 member C2)
- S100A11 (S100 calcium binding protein A11)
- CSRP1 (cysteine and glycine rich protein 1)
- SERPINE2 (serpin family E member 2)
- TXN (thioredoxin)
- MALL (mal, T cell differentiation protein like)
- CD55 (CD55 molecule (Cromer blood group))
- ANP32A (acidic nuclear phosphoprotein 32 family member A)
- S100A2 (S100 calcium binding protein A2)
- TXNRD1 (thioredoxin reductase 1)
- PIK3R3 (phosphoinositide-3-kinase regulatory subunit 3)
- CSTA (cystatin A)
- ARL6IP5 (ARF like GTPase 6 interacting protein 5)
- H2BC12 (H2B clustered histone 12)
- EPHA2 (EPH receptor A2)
- ADM (adrenomedullin)
- SC5D (sterol-C5-desaturase)
- STX1A (syntaxin 1A)
- PTGDS (prostaglandin D2 synthase)
- IVL (involucrin)
- KRT6B (keratin 6B)
- SESN1 (sestrin 1)
- TACSTD2 (tumor associated calcium signal transducer 2)
- PSMF1 (proteasome inhibitor subunit 1)
- PHYH (phytanoyl-CoA 2-hydroxylase)
- RPL39L (ribosomal protein L39 like)
- SERPINB5 (serpin family B member 5)
- EPHX1 (epoxide hydrolase 1)
- ID1 (inhibitor of DNA binding 1)
- NQO1 (NAD(P)H quinone dehydrogenase 1)
- FABP4 (fatty acid binding protein 4)
- PHLDA2 (pleckstrin homology like domain family A member 2)
- AKR1B10 (aldo-keto reductase family 1 member B10)
- FN1 (fibronectin 1)
- SLC30A1 (solute carrier family 30 member 1)
- H2BC12L (H2B clustered histone 12 like)
- HOPX (HOP homeobox)
- CA12 (carbonic anhydrase 12)
- SPRR1A (small proline rich protein 1A)
- RND3 (Rho family GTPase 3)
- BTG2 (BTG anti-proliferation factor 2)
- CYP1A1 (cytochrome P450 family 1 subfamily A member 1)
- CCL19 (C-C motif chemokine ligand 19)
- SFN (stratifin)
- FLRT3 (fibronectin leucine rich transmembrane protein 3)
- CCND1 (cyclin D1)
- LTF (lactotransferrin)
- HLA-DQA1 (major histocompatibility complex, class II, DQ alpha 1)
- S100A7 (S100 calcium binding protein A7)
- KRT14 (keratin 14)
- ABCA8 (ATP binding cassette subfamily A member 8)
- PMEPA1 (prostate transmembrane protein, androgen induced 1)
- CTSL (cathepsin L)
- HBD (hemoglobin subunit delta)
- H2BC8 (H2B clustered histone 8)
- EZR (ezrin)
- TIPARP (TCDD inducible poly(ADP-ribose) polymerase)
- CD24 (CD24 molecule)
- PERP (p53 apoptosis effector related to PMP22)
- ENC1 (ectodermal-neural cortex 1)
- AKAP8L (A-kinase anchoring protein 8 like)
- PRNP (prion protein (Kanno blood group))
- S100A12 (S100 calcium binding protein A12)
- UGCG (UDP-glucose ceramide glucosyltransferase)
- KRT17 (keratin 17)
- GDF15 (growth differentiation factor 15)
- LTBP2 (latent transforming growth factor beta binding protein 2)
- TKT (transketolase)
- H2BC9 (H2B clustered histone 9)
- MAL (mal, T cell differentiation protein (MAL blood group))
- ABCC3 (ATP binding cassette subfamily C member 3)

Down-regulated or lower (75):
- HOXC10 (homeobox C10)
- PDGFRA (platelet derived growth factor receptor alpha)
- SERPINA1 (serpin family A member 1)
- APOE (apolipoprotein E)
- RTN2 (reticulon 2)
- COL1A1 (collagen type I alpha 1 chain)
- SLC37A4 (solute carrier family 37 member 4)
- CCND2 (cyclin D2)
- UGT2B28 (UDP glucuronosyltransferase family 2 member B28)
- GPNMB (glycoprotein nmb)
- PRIM1 (DNA primase subunit 1)
- TPBG (trophoblast glycoprotein)
- ACTG2 (actin gamma 2, smooth muscle)
- POSTN (periostin)
- TST (thiosulfate sulfurtransferase)
- TOX3 (TOX high mobility group box family member 3)
- GINS2 (GINS complex subunit 2)
- ISG15 (ISG15 ubiquitin like modifier)
- MYBPC1 (myosin binding protein C1)
- ALDH1A2 (aldehyde dehydrogenase 1 family member A2)
- TBL1X (transducin beta like 1 X-linked)
- GJA1 (gap junction protein alpha 1)
- HLA-DQA1 (major histocompatibility complex, class II, DQ alpha 1)
- IFIT1 (interferon induced protein with tetratricopeptide repeats 1)
- SLC2A10 (solute carrier family 2 member 10)
- ACP5 (acid phosphatase 5, tartrate resistant)
- DNAJC12 (DnaJ heat shock protein family (Hsp40) member C12)
- IGFBP5 (insulin like growth factor binding protein 5)
- SPINK1 (serine peptidase inhibitor Kazal type 1)
- SUZ12 (SUZ12 polycomb repressive complex 2 subunit)
- PDLIM1 (PDZ and LIM domain 1)
- C14orf132 (chromosome 14 open reading frame 132)
- PEG3 (paternally expressed 3)
- VGLL4 (vestigial like family member 4)
- ATAD2 (ATPase family AAA domain containing 2)
- IL17RB (interleukin 17 receptor B)
- ASCL1 (achaete-scute family bHLH transcription factor 1)
- RFC4 (replication factor C subunit 4)
- IFITM1 (interferon induced transmembrane protein 1)
- GRWD1 (glutamate rich WD repeat containing 1)
- POLE2 (DNA polymerase epsilon 2, accessory subunit)
- MAF (MAF bZIP transcription factor)
- C2CD5 (C2 calcium dependent domain containing 5)
- ETNK1 (ethanolamine kinase 1)
- LRIG1 (leucine rich repeats and immunoglobulin like domains 1)
- EFHD1 (EF-hand domain family member D1)
- DPT (dermatopontin)
- SLC24A3 (solute carrier family 24 member 3)
- PNMA8A (PNMA family member 8A)
- CREB3L1 (cAMP responsive element binding protein 3 like 1)
- MAPKAPK5 (MAPK activated protein kinase 5)
- PXDN (peroxidasin)
- FMO5 (flavin containing dimethylaniline monoxygenase 5)
- ESR1 (estrogen receptor 1)
- COL3A1 (collagen type III alpha 1 chain)
- APOBEC3B (apolipoprotein B mRNA editing enzyme catalytic subunit 3B)
- TNFSF10 (TNF superfamily member 10)
- CFB (complement factor B)
- MUC1 (mucin 1, cell surface associated)
- XBP1 (X-box binding protein 1)
- F3 (coagulation factor III, tissue factor)
- CA2 (carbonic anhydrase 2)
- BCHE (butyrylcholinesterase)
- ASPN (asporin)
- NUP62 (nucleoporin 62)
- CDK2 (cyclin dependent kinase 2)
- UCP2 (uncoupling protein 2)
- TPPP3 (tubulin polymerization promoting protein family member 3)
- SPDEF (SAM pointed domain containing ETS transcription factor)
- FGF1 (fibroblast growth factor 1)
- CDC45 (cell division cycle 45)
- CRELD2 (CRELD disulfide isomerase 2)
- KCNK1 (potassium two pore domain channel subfamily K member 1)
- CHIC2 (cysteine rich hydrophobic domain 2)
- MXRA5 (matrix remodeling associated 5)

Gene set: LJP009 MCF7 24H-saracatinib-3.33
